LJP006 HME1 3H-afatinib-0.37
Homo sapiens, Enrichr library LINCS L1000 Chem Pert

Set type: genes differentially expressed after treatment with a drug or compound
Resource: https://clue.io/

Up-regulated or higher (37):
PLCB4, SIK1, DEPP1, CLU, TNNC1, TSC22D3, CTH, DRC9, MB, SLC7A11, TMT1A, CXCR4, EFNB2, CD24, WARS1, IL32, CYP1B1, TTN, ARG2, EPHA3, AKR1C2, CKM, IRS2, DSP, NUPR1,
SPP1, NEB, ACTA1, TSPAN8, DUSP22, SULF1, CPE, ABHD4, PODXL, PDLIM3, AKR1B10, KLHL41

Down-regulated or lower (68):
CXCL8, NAV3, PLAT, LPAR1, SLC14A1, IER3, KCNJ15, HAS2, DUSP6, PLIN2, PTGS2, S100A11, TFPI2, MMP1, LAMC1, CXCL1, UGCG, PHLDA2, PNP, SERPINB2, SDC4, KRT19, MYC, PLK2, NT5E,
SLC20A1, CRABP2, TXN, HNMT, ESR1, ADO, SFRP1, EGR3, GLIPR1, CCND1, ENC1, PTX3, ICAM1, ACTG2, TGFBR2, BCL2A1, FBP1, IL1B, DUSP4, ADAM19, TPD52L2, DUSP5, LAPTM4B, G0S2, COL6A1,
S100A9, CSRP1, MICAL2, CDK17, PLAU, PIP, BZW1, FOSL1, CBLB, MLPH, SPRY4, NPTX1, LIF, DCBLD2, PPIF, INHBA, SRPX, PHLDA1
